Set: Enoxacin-100 mg/kg in Corn Oil-Rat-Liver-3d
Species: Rattus norvegicus
Database: Enrichr library DrugMatrix
Set type: genes differentially expressed in rat or human cells and tissues after a compound
Resource: https://ntp.niehs.nih.gov/drugmatrix/

Up-regulated or higher (190):
A2m Aadac Abi1 Abtb2 Acly Acox2 Adhfe1 Adora1 Adora3 Alb Aldh3a2 Ammecr1l Anapc2 Apcs Apoa2 Apoa5 Arf4 Arl8b Armcx3 Asic3 Tat Atp5f1a Atp5mc3 Avpr1a Banf1
C17h6orf62-ps1 C9h2orf69 Capn15 Ccdc126 Cdh17 Cdo1 Cela1 Cfap20 Chordc1 Chst10 Cisd1 Cox18 Cpd Cpq Cpt1a Ctsh Cxcl1 Cxcl9 Cxxc5 Cyb5a Cyp1a2 Cyp2c11 Cyp2c22 Cyp3a18 Cyp7a1
Dapk1 Ddc Ddx24 Dus1l Dusp2 Dusp7 Egfr Eif5 Faap24 Fahd2a Fasn Fmo3 G6pc1 Gbe1 Gc Ghdc Glod5 Glyatl2 Gucy1b2 Gzf1 Hacl1 Hadh Havcr1 Hmga2 Hrg
Hrk HSD3B Hspa5 Ibsp Icam1 Ifngr1 Il6r Inhbe Isca2 Itih3 Itih4 Ivns1abp Katnbl1 Kcna2 Kdm4b Kdm5b Klf9 Lage3 Lman1 LOC679725 Mag Map2k5 Med1 Mgat3 Mmgt2
Mmp2 Mpc1 Mrpl41 Mrps16 Mrps5 Mtss1 Ncoa1 Ndufa5 Nlgn2 Nptxr Olig1 Orm1 Pabir1 Pacc1 Pah Palm2akap2 Pcbp1 Pck1 Pecr Perp Pfkfb1 Pgap4 Pigr Pld2 Pmvk
Pnpla2 Popdc2 Ppp1r3c Psma4 Psmc1 Pxmp4 Rdh10 Retreg1 Rnase4 Rps20 Rrp7a Sar1b Sars1 Scn4a Scp2 Sds Selenof Selenoi Selenop Sephs2 Serpina10 Serpina3n Serpini2 Sert1 Shmt2
Slc25a21 Slc25a33 Slc38a4 Smad5 Smim14 Snw1 Snx5 Sorbs2 Spon2 Spp2 Stat3 Stt3b Sult1a1 Sult1e1 Tacr1 Tgoln2 Timm21 Timm8a1 Tln2 Tmub1 Trnt1 Txn1 Txnip Uba2 Ube2b
Ubl3 Ugdh Ugp2 Uqcrc2 Vamp4 Vdac3 Vmp1 Vps35l Vps51 Vrk3 Xpo1 Ywhah Zfand6 Zfhx4 Zfp354a

Down-regulated or lower (410):
Ndufb7, Slc39a8, Cebpa, Osgin1, Mst1, Rpl39, Srd5a1, Rpl10a, Plac8, Rps6, Nfe2l2, Phpt1, Ang, Adh1c, Lcat, Rpl23, Tubb4b, Gclc, Ehhadh, Hspb8, Pdcd6ip, Cox7b, Immt, Rab11a, Suclg1,
Mrpl30, Dpys, Rtcb, Bola1, Tmbim6, Unc5a, Eif3g, Serpina11, Nsmaf, RGD1565157, Rpl12, Serpina3c, Ldha, Gnpnat1, Amacr, Tsku, Arf5, Rnh1, Prodh2, Cp, Rcl1, Cdip1, Ahcy, Cpb2, Timm13,
Ier2, Use1, Cavin3, Stat2, Azgp1, Cbs, Hpn, Ebp, Npc2, Ces1c, Khk, Atp6v1f, Esd, Cd302, Ca3, Mrpl27, Mtarc1, Hspe1, Acta2, Sdc2, Acadm, Ctdsp1, Naxe, Wfdc2, Adam10,
Iah1, Cd14, Adi1, RGD1564906, Ybx1, Slc22a1, Oxa1l, Slc27a2, Gnb1, Nsun2, Lipc, Tram1, Psmd5, Pdia3, Psma5, Ninj1, Ndufb8, Dgat2, Mgmt, Cyp2c6, Atp5f1c, Tmem50a, Prdx1, Gnmt, Sc5d,
Ssna1, Slc25a3, Tpcn1, Masp2, Htra1, Serpina3m, Serpind1, Jpt2, Notch2, Stard10, Fam120a, Tmem97, Vps29, Tmed2, LOC100910973, Acy1, Rpl35a, Amfr, Cmc1, Fh, Ndufv2, Atp6v1c1, Lrpprc, Fads1, Acox1,
Cmbl, Gstm1, Gsta3, Rida, Mlycd, Acadl, Etfb, F5, Ppp1ca, Snrnp25, Copz1, Selenbp1, Slc22a18, Uqcrh, Lamtor1, Ftcd, Acaa2, Psmb7, Sod1, Thnsl2, Psmb9, Phlda3, G0s2, Gjb1, Pon1, Sdhb,
Hsd17b2, Hspa13, Anapc11, Ctss, Btbd2, Fcgrt, C1qb, Eef1b2, Acsl4, Atp5mf, Cth, Gamt, Atg101, Cdc50a, Psme2, Mif, Cpn1, Bckdhb, RT1-Da, C1qbp, Csrp1, Hsbp1, Tpt1, Ndufs7, Selenow,
Rpl32, Pgrmc2, Gsap, Naxd, Pccb, Gne, Plg, Fbxw5, Cxcl12, Nit1, Acads, Otc, Trim28, Nr0b2, Swi5, C1qa, Psme1, Pyroxd2, Acaa1b, Ak3, Tyrobp, Rnf19a, Carhsp1, Tst, Grpel1,
Mtarc2, Kdelr1, Lrp1, Ndufb10, Apoa1, Mgst1, Rack1, Copz2, Aspg, Crat, Tsc22d1, Cfl1, Slc25a20, Pbld1, Phb2, Mrpl15, Aox1, Pttg1ip, Ephx2, Echs1, Adtrp, Srsf11, Eif2s1, Hao2, C9,
Ndufa3, Rps19, Macrod1, Calm2, Cyp3a23-3a1, Agpat2, LOC685548, Msmo1, Hadhb, Pts, RGD1561181, Napa, Mdh2, Pdia4, Rexo2, Atp5pb, C1qc, Decr1, Cdh1, Akr7a3, Smpd1, Rpl6, Micos10, Agt, Cd74,
Grhpr, Cuta, Raly, Ran, Txndc15, Myh9, Eef2, Serp1, Serping1, Bsg, Oaf, Rpsa, Rela, Cd63, Prph, Ctsc, Mpst, Rpl10, Helz2, Col18a1, Ccdc80, Eci3, Rpl29, Rbm8a, Urah,
Rps11, Akr1d1, Abhd14b, Fabp1, C3, Psmb10, Nsdhl, Vtn, Cideb, Hsd17b6, Cycs, Npm1, Zfp36l1, Cox5a, Fgb, Hacd2, Rps3a, Sdhd, Tmem150a, Tmem14c, Apoe, Psmd2, Pdk4, Sub1, Camk1,
Comt, Atp5f1d, Mrps35, Rps10, Slc38a3, Gstt3, Atp5po, Dhrs1, Hdac1, Sptbn1, Dcxr, Slc25a10, Slc22a7, Tmem176a, Baat, Snx3, Slc25a25, Sft2d2, Pitpnb, Pgam1, Psmg1, Gchfr, Plaat3, Fah, Sat2,
Canx, Psma2, Ephx1, Plin3, Ccl6, Rps15, Rbp1, Pnrc1, Wbp2, Gdf15, Cyp4f6, Nit2, C4bpa, Cfi, Retsat, Atf3, P4hb, Atp5mc2, Pgrmc1, Aif1, Shfl, Psmc4, Vamp5, Psmc2, Papss2,
Fmo5, Pdia5, Akr1a1, Lsr, Fbp1, C4bpb, Hoga1, C18h18orf32, Mvd, Atp5mc1, Psmb4, Klkb1, Plk2, Apoc1, Dctpp1, Prlr, Rab38, Znrf1, Arhgef19, Fcna, Srsf5, Hmgcs1, Rbis, Rnaset2, Ntmt1,
Stmn1, Ldhal1, Sult2a1, Mrfap1, Ssx2ip, Sparc, Vkorc1, Ugt2b15, Ndufb11, Rcbtb2, Alad, Fetub, Gk, Hspa8, Ppa1, Upb1, Cyp2e1, Ube2l6, Rps17, Sgta, Nme3, Sigmar1, Fads2, Abcc6, Psmb3,
Prdx2, Sec11a, Pgk1, Mrps12, Samm50, Gsta2, Crb3, Reep6, Gstp1
